# UBAC1

Organism: Homo sapiens
Source: CM4AI KOLF21J CRISPRi Gene Perturbation Atlas, Harmonizome

Up-regulated genes (202):
TRAPPC2L, DIPK2B, DCUN1D4, RFPL1, INSM1, NFAM1, SATB2, SUN3, SASH3, UBE4B, SIRPB2, CSF1R, LIMS3, RGPD3, CCR9, TNFRSF13B, PRSS41, VASP, EIF2AK2, MMP13, EIF2S3B, FOXI2, HPDL, ZBTB48, PRR4,
EXOC2, BCS1L, SCYL2, ZNF831, CDKN2D, SRD5A2, PCDHB6, PCDHA2, NRAP, ADAMTSL5, LAD1, KCNJ9, RIMBP2, HEATR9, STMN1, SPAAR, LAP3, IFNE, GPAT2, SIM1, MOB4, OCSTAMP, ERVW-1, TLR5, SPTSSA,
AKNAD1, CYP24A1, SOX14, MS4A4E, AQP3, BARX2, NGFR, GJC2, AVPR1B, CFB, SLC6A2, EIF3E, SPACA5, TAFA3, RBBP8NL, NTRK2, CERS1, GOLGA8M, OTP, RNASE11, DNAH2, ALOXE3, CBLIF, ACTRT1, APOH,
PDCD1LG2, CSF1, EIF2S1, LTB4R2, ABCA4, STYXL2, FOLH1, CCNE2, GARIN3, PHF12, GIMAP4, SCRN1, TRIM50, EBF3, HOXB2, FGR, SHOX2, FRMPD1, ZCCHC12, EDN1, ZNF703, GREM1, ZNF728, WDR64, KIAA1755,
MORN5, SLC6A20, NPC1L1, ITGAL, AVPR2, CHRD, CSAG2, MUC6, VCX3B, OR9H1, NOTCH2NLR, ANKRD55, MSANTD5, SCGB3A1, CSTA, PRLH, GPX5, TRPV6, GPRC5D, SMAP1, MS4A8, LRRC14B, EDEM1, KCNA2, LOX,
EID1, LENEP, BRDT, PTCRA, C3orf80, PRSS55, CXCL5, FRG2C, TAS2R19, SLC25A39, ELOA2, BRMS1L, CCDC198, FNDC7, SSTR5, LUC7L2, D2HGDH, RHOXF2, ATAD3B, PDE6A, SLC25A41, CLDN22, DVL2, EPCIP, SPRR1B,
PCDHB10, ALLC, SLC39A4, GH2, AKR1C4, POTEF, LAPTM5, USP26, COXFA4L2, CIMAP2, CLEC5A, SLC17A2, PDILT, CCR6, ROBO4, MPP4, C6orf58, ZNF75D, PSG3, FATE1, PCGF1, R3HDML, NDUFS6, CLEC6A, STX11,
ANO5, DAO, IFITM10, GOLGA6A, TM4SF19, NHLRC4, TMEM275, FOXC2, DUSP29, CHRNA10, COL17A1, PGLYRP2, ABCC11, DMTN, APOD, EXOSC6, H3-7, TEX35, SLC6A4, CD160, CNTN6, IRF5, CNGB1, NR5A1, SYCP1,
PHOSPHO1, PRR35
